Organism: Mus musculus (genes given as human orthologs)
Source: Harmonizome dataset RummaGEO Gene Perturbation Signatures
Set type: gene perturbation
Association: gene-gene perturbation associations by differential expression of genes across RNA-seq samples from NCBI GEO
Measurement: gene expression by RNA-seq

Increased expression (1060):
AATF, ABCF3, ABI1, ACBD3, ACOT6, ACP4, ACTG1, ADAMTS1, ADAT1, ADAT2, ADNP2, ADPGK, AEBP2, AFG2A, AFTPH, AGFG1, AIMP1, AIMP2, ALDH18A1, ALG12, ALKBH1, ALKBH2, AMIGO3, AMPD2, ANAPC16,
ANKLE2, ANKRD49, AOC2, APEX1, APPL1, AREG, ARF6, ARFGAP1, ARFGAP3, ARFIP1, ARFIP2, ARHGAP39, ARHGEF2, ARHGEF5, ARID4A, ARIH1, ARL14EP, ARL4A, ARMC6, ARMCX3, ARMCX5, ASCC3, ASPH, ASTE1, ATF2,
ATF3, ATF4, ATF5, ATG13, ATG16L2, ATL1, ATOSB, ATP2A2, ATP8B2, ATP8B4, ATRIP, AXIN1, BAG3, BAG5, BCO1, BET1L, BFAR, BHLHA15, BLZF1, BORA, BORCS6, BRIX1, BTAF1, BTC, BTG3,
C18orf54, C21orf91, C2CD5, C5orf22, C7orf25, C9orf72, CAAP1, CABLES1, CACFD1, CACNA1I, CACTIN, CALD1, CALR, CALU, CAMSAP1, CARS2, CASP8AP2, CBLL1, CCDC116, CCDC120, CCDC127, CCDC134, CCDC137, CCDC149, CCDC167,
CCDC186, CCDC59, CCDC86, CCR5AS, CD2AP, CDC25A, CDC42EP5, CDC42SE2, CDC45, CDC5L, CDC73, CDCP1, CDK13, CDK17, CDK2AP2, CDK7, CDK8, CDK9, CDR2, CDV3, CEBPZ, CENPO, CEP131, CEP57, CEP76,
CEP83, CFAP157, CFLAR, CGGBP1, CHCHD5, CHKA, CILK1, CKS1B, CLCN3, CLINT1, CLN8, CLPTM1L, CNNM3, CNOT11, CNOT4, COG3, COG6, COG8, COPB1, COPS2, COPS3, COQ8B, CPAP, CPEB4, CREB3L2,
CRELD2, CRKL, CRNKL1, CSNK2A2, CSRP1, CTSL, CTU2, CUL5, CWC22, CWC27, CWF19L2, CXADR, CYB5R1, CYLD, CYP20A1, CYTH2, DAXX, DCAF10, DDIT3, DDOST, DDX10, DDX18, DDX21, DDX24, DDX27,
DDX28, DDX3X, DDX42, DDX49, DDX50, DDX51, DDX52, DDX56, DELE1, DENND10, DENND11, DERL1, DERL3, DET1, DHDDS, DHRS9, DHX37, DHX40, DIMT1, DIS3, DKC1, DLGAP4, DMTF1, DMXL1, DNAJB9,
DNAJC10, DNAJC3, DNTTIP1, DNTTIP2, DPAGT1, DPH1, DPH5, DPH6, DPM2, DPP3, DTWD1, DTX4, DUS2, DUS3L, DUSP8, DYNC1LI1, DYRK1A, E2F4, EBNA1BP2, ECD, EDEM1, EDEM2, EDEM3, EDRF1, EEF1AKMT3,
EEF2KMT, EFNA1, EHD4, EIF2AK3, EIF3D, EIF4ENIF1, EIF5, ELAC2, ELAVL1, ELF3, ELL2, ELMOD2, ELP3, EML6, ENGASE, ENTPD7, EOGT, EPB41, EPC2, EPM2AIP1, ERCC1, ERCC6L2, ERLIN1, ERMP1, ERN1,
ERO1A, ERO1B, ESF1, ESPL1, ESYT1, ESYT2, ETF1, ETS2, EXOC2, EXOG, EXOSC1, EXOSC3, EYA3, FAM135A, FAM184A, FAM3C, FAN1, FAR1, FASTKD5, FBXO4, FBXW2, FBXW9, FEM1A, FEM1C, FICD,
FIP1L1, FIZ1, FKBP11, FKBP14, FLVCR1, FNBP1L, FNDC3A, FNTB, FOXK2, FOXN2, FYB2, FYRD1, G3BP1, GADD45A, GAPVD1, GAR1, GARS1, GCC2, GDAP2, GDF9, GFPT1, GLCE, GLT8D1, GMDS, GMEB1,
GMPPA, GMPPB, GNAI3, GNAT2, GNL2, GNL3, GOLGA1, GOLGA5, GOLPH3L, GOLT1B, GORASP2, GPAT3, GPATCH2L, GPHRA, GPN1, GRAMD1C, GRWD1, GTF2B, GTF2E1, GTF2F2, GTF2IRD1, GTF3C5, GTPBP2, GTPBP4, GUCA2A,
GYS1, H2AX, H3-3B, HAMP, HAPLN4, HARS1, HCFC2, HEATR1, HERPUD1, HERPUD2, HGH1, HHIPL1, HIF1A, HILPDA, HINFP, HLTF, HNRNPA0, HNRNPA3, HPS1, HR, HSP90B1, HSPA13, HSPA5, HSPBAP1, HTATIP2,
HYOU1, HYPK, IBTK, ICA1, ID3, IER5, IFNAR1, IFNGR1, IFRD1, IGFBP1, IGHMBP2, IGSF11, IK, IL17RA, IMP4, IMPDH1, INAFM1, INSIG2, INTS12, INTS3, INTS4, INTS5, INTS6, INVS, IPO4,
IPO5, IPPK, ISG20, ITFG2, ITGB5, ITPKC, IVNS1ABP, JMJD6, JMY, JPT2, KANSL2, KARS1, KAT6B, KCNE1, KCTD14, KCTD3, KCTD7, KCTD9, KDELR2, KDM3A, KDM4A, KDM5A, KDM6A, KDM8, KHSRP,
KIAA0513, KICS2, KIF5B, KMT5B, KPNA4, KRR1, KRT18, KRT8, KTI12, LARP4, LAS1L, LATS1, LCORL, LEMD2, LENG9, LGALSL, LIMD1, LIMS1, LNPK, LPIN3, LRIF1, LRIG2, LRRC20, LRRC41, LRRFIP1,
LRRFIP2, LSG1, LTV1, LYSMD3, LYST, LYZL6, MAEA, MAFK, MAGOHB, MAK16, MAN1B1, MANF, MAP3K3, MAP3K5, MAP3K6, MAPK6, MAPRE3, MARCHF3, MARCHF5, MARS2, MAST2, MBD2, MBNL2, MBTPS2, MCF2L,
MCPH1, MCRS1, MCU, MDFIC, MED26, MED7, MEF2A, MESP1, METTL13, METTL21A, METTL2A, METTL3, METTL9, MEX3C, MFSD12, MFSD8, MGA, MGAT2, MIDEAS, MIOS, MIS12, MITF, MKNK1, MKNK2, MLST8,
MMP28, MORC2, MOSPD1, MPHOSPH10, MPHOSPH8, MPP7, MPZL3, MRE11, MRM1, MRM3, MRPS18B, MTA2, MTBP, MTMR14, MTPAP, MTREX, MYBBP1A, NAA15, NAA25, NAA30, NABP1, NANS, NAPG, NARS1, NBN,
NCBP1, NCBP3, NCDN, NCK1, NDEL1, NDOR1, NEDD4L, NEK1, NELFA, NELFB, NELFE, NEMF, NFE2L1, NFKBIL1, NFXL1, NFYA, NGDN, NHLRC1, NHLRC3, NHSL1, NIFK, NIP7, NKTR, NLE1, NMD3,
NME6, NOAZFP, NOB1, NOC2L, NOC3L, NOL10, NOL11, NOL8, NOL9, NOLC1, NOP16, NOP2, NOP53, NOP56, NOP58, NPC1, NPM1, NR2C2AP, NR4A2, NRF1, NRG1, NSD2, NTMT1, NUB1, NUCB2,
NUDCD1, NUMBL, NUP153, NUP160, NUP42, NUP50, NUP88, NUP98, NUPR1, NUS1, OFD1, ORC2, ORC4, ORC5, ORMDL3, OSBP, OTUD7B, P2RX5, P3H1, PABPC4, PACSIN2, PAIP2B, PAK2, PAPOLA, PAPSS1,
PARN, PARP2, PAWR, PCBP3, PCF11, PCGF5, PDCL, PDE12, PDE4B, PDHB, PDIA3, PDIA4, PDIA6, PDPK1, PDRG1, PDZD8, PELO, PES1, PGAM5, PI4K2A, PIGA, PIGM, PIM2, PIN1, PIP5K1A,
PJA2, PKHD1L1, PKMYT1, PKP2, PLAA, PLEKHA1, PLEKHH3, PLEKHM2, PLK4, PLPP5, PMM1, PNRC2, POC5, POFUT2, POGK, POGLUT2, POLD2, POLR1B, POLR1E, POLR1F, POLR3B, POLR3D, POLR3E, POLR3K, POMGNT1,
PPAN, PPHLN1, PPIG, PPIL4, PPIP5K1, PPP1R15A, PPP1R21, PPP2R1A, PPP4R2, PPP4R3B, PPRC1, PRDM4, PRMT1, PRMT3, PRMT5, PRMT7, PROB1, PRORP, PRPF19, PRPF3, PRRC1, PRRG4, PRUNE1, PSAT1, PSME3IP1,
PSPC1, PTBP1, PTPN2, PTPN4, PTRH1, PTRH2, PUM2, PUM3, PUS1, PUS7L, PWP1, PWP2, PYCR1, PYCR2, PYROXD1, QARS1, QRICH1, QSOX2, QTGAL, QTRT1, RAB23, RAB33B, RAB3GAP2, RAB5A, RAB6A,
RABGGTB, RABL6, RAD1, RAD17, RAE1, RALB, RANBP2, RARS1, RASSF1, RB1CC1, RBL1, RBM10, RBM15B, RBM17, RBM18, RBM22, RBM39, RBM48, RBPJ, RBPMS, RBSN, RCC1L, RDH13, RELA, RELL1,
REPS1, RFWD3, RFXAP, RHBDD1, RHOBTB3, RHOU, RIC8A, RIF1, RINT1, RIOK1, RLIM, RNASEH1, RND1, RNF146, RNF185, RNF225, RNF6, RNMT, RNPS1, ROCK2, RORA, RP2, RPA2, RPF2, RPP38,
RRAS2, RRP15, RRP8, RRP9, RRS1, RSL1D1, RSPRY1, RUSC1, RUVBL1, RUVBL2, RWDD4, RXRB, SACK1G, SAMD4A, SAMD4B, SAP30BP, SARNP, SARS1, SAXO6, SBDS, SCAF11, SCAF8, SCFD1, SCFD2, SDAD1,
SDE2, SDF2L1, SEC11A, SEC11C, SEC22B, SEC23IP, SEC24D, SEH1L, SEL1L, SELENOK, SELENOS, SENP5, SENP6, SEPTIN11, SEPTIN5, SERINC5, SERPINA7, SESN2, SETX, SF3A2, SGK1, SGSM3, SHC1, SHC4, SHQ1,
SHTN1, SIAH2, SIRAL2, SKIC3, SLC10A3, SLC17A9, SLC20A1, SLC25A17, SLC26A11, SLC26A2, SLC30A5, SLC30A7, SLC35A4, SLC35C1, SLC35H1, SLC36A4, SLC39A13, SLC39A6, SLC3A2, SLC41A3, SLC45A4, SLC4A1AP, SLC7A1, SLF2, SMAD2,
SMAD4, SMAP1, SMARCA5, SMARCAD1, SMARCB1, SMIM14, SMNDC1, SMOX, SMYD5, SNAI1, SNAP23, SNRNP40, SNUPN, SNX22, SNX24, SORBS2, SP3, SPATA1, SPCS2, SPINDOC, SPTBN4, SPTY2D1, SQSTM1, SRF, SRP19,
SRPRA, SRPRB, SRRM4, SRXN1, SSR1, SSR3, SSTR2, STAM, STAM2, STARD3NL, STBD1, STK40, STOML1, STRN3, STT3A, STT3B, STX18, STX5, SUCO, SUGP1, SUPT5H, SUPT7L, SURF4, SURF6, SWSAP1,
SYNCRIP, SYVN1, TAB1, TAF15, TAF4B, TAF5L, TANGO6, TAPBPL, TARS1, TASOR2, TASP1, TBC1D12, TBC1D15, TBC1D31, TBC1D8B, TBCB, TBPL1, TCEANC2, TDG, TES, TEX10, TFB1M, TFG, THG1L, THOC1,
THOP1, THUMPD1, THUMPD3, TICAM1, TLK2, TMA16, TMED3, TMED9, TMEM11, TMEM115, TMEM161A, TMEM165, TMEM167B, TMEM168, TMEM170A, TMEM184C, TMEM185B, TMEM209, TMEM230, TMEM263, TMEM39A, TMEM41B, TMEM50B, TMEM65, TMF1,
TMPO, TMPRSS2, TMX3, TNFAIP1, TNFRSF12A, TNKS2, TNPO2, TOGARAM1, TOX4, TP53, TPP2, TPRN, TRAPPC10, TRAPPC6B, TRIB3, TRIM27, TRIM28, TRIM33, TRIM39, TRIM46, TRIM68, TRIM7, TRMT10A, TRMT2A, TRMT44,
TRMT6, TRMT61A, TRNT1, TRPC1, TSC22D2, TSEN2, TSLIG3A, TSPYL2, TSR1, TSR2, TSSC4, TTC16, TTC27, TTC39A, TTLL11, TUBB6, TUT1, TVP23B, TXLNA, TXNDC11, TXNDC5, U2AF2, UAP1, UBA5, UBA6,
UBALD2, UBE2C, UBE2G2, UBE2J1, UBE2J2, UBE2O, UBE2Q2, UBE3A, UBFD1, UBIAD1, UBOX5, UBQLN2, UBR7, UBTF, UFD1, UFL1, UFM1, UGGT2, UHRF2, UNC119B, UNC13B, UNG, URB2, URGCP, USP1,
USP16, USP22, USP33, USP36, USP48, USP53, USP9X, USPL1, UTP11, UTP14A, UTP15, UTP18, UTP25, UTP4, VAMP4, VARS1, VIRMA, VKORC1L1, VMA22, VPS37C, WAC, WARS1, WDR3, WDR4, WDR43,
WDR5, WDR74, WDR75, WDR77, WDR89, WFS1, WIPI2, WRNIP1, XAB2, XPO4, XPO5, XRN2, YAP1, YDJC, YIPF5, YJU2B, YPEL5, YRDC, YTHDF1, YTHDF2, YWHAZ, ZBTB10, ZBTB11, ZBTB21, ZBTB32,
ZBTB41, ZBTB47, ZBTB8A, ZC3H15, ZC3H7A, ZDHHC24, ZFP57, ZFP90, ZFPL1, ZFX, ZFYVE16, ZMYM1, ZMYND19, ZNF142, ZNF146, ZNF219, ZNF221, ZNF25, ZNF280C, ZNF280D, ZNF282, ZNF322, ZNF324, ZNF397, ZNF436,
ZNF518B, ZNF566, ZNF593, ZNF622, ZNF687, ZNF777, ZNF800, ZNHIT6, ZRSR2, ZSCAN22

Decreased expression (898):
AAAS, AAGAB, ABAT, ABCA2, ABCB10, ABCB9, ABCD4, ABCG5, ABCG8, ABHD14B, ABLIM1, ACACB, ACAD8, ACAD9, ACAT1, ACO1, ACOX3, ACP2, ACP5, ACSL1, ACSM3, ACTN1, ACVR2B, ACY1, ACY3,
ADAMTS7, ADCY6, ADH1C, ADH4, ADIPOR2, ADRA1B, AFM, AGFG2, AGL, AGO1, AGPAT2, AHR, AIFM1, AK4, ALAS1, ALDH1B1, ALDH5A1, ALDH8A1, ALG10, ALOX12, ALS2, AMACR, AMER1, ANAPC5, ANKRD46,
ANP32A, ANXA11, APEH, APH1A, APLP2, APOC2, AQP11, ARHGAP29, ARHGAP35, ARHGAP45, ARHGEF16, ARHGEF37, ARID5B, ARSB, ARSK, ASAP3, ASB13, ASPA, ASPDH, ATG14, ATL3, ATM, ATOSA, ATP1B1, ATP4A,
ATRNL1, ATXN2, ATXN7L1, BBS9, BCAR1, BCO2, BCORL1, BDNF, BHMT2, BID, BIK, BKGD, BLTP2, BRAP, BRCA2, BRD3, BSCL2, BTRC, C19orf12, C1orf115, C1orf210, C20orf173, C2orf72, C2orf81, C4orf33,
C5, C6orf47, C7orf57, C9orf152, CA14, CA7, CACNB4, CADM1, CAMK2N1, CAMSAP3, CAMTA2, CAPN1, CARD10, CASP7, CASP9, CBR1, CBX5, CCDC138, CCDC166, CCDC62, CCDC88B, CCL27, CCL5, CCNI, CCP110,
CCS, CD37, CD74, CD81, CDC14B, CDHR5, CDK2, CDS2, CEBPA, CECR2, CELSR1, CEP19, CEP250, CEP43, CERS6, CFAP45, CGN, CGNL1, CHAF1B, CHN2, CHRNA2, CIART, CLCN2, CLDN1, CLDN14,
CLDN2, CLEC4G, CLMB, CLMN, CMTM6, CNMD, CNNM1, CNOT12, CNTN2, CNTRL, CNTROB, COMT, COX20, COX6B2, CPA6, CPED1, CPNE2, CPNE3, CPPED1, CPSF4L, CPT2, CRADD, CREBRF, CSK, CTCFL,
CTDSP1, CTDSP2, CTSB, CUX2, CWF19L1, CXCL12, CYP7B1, CYS1, D2HGDH, DAGLB, DAPK1, DAPK2, DARS2, DBP, DCAF17, DCDC2B, DCLK3, DDB2, DDIT4L, DDX11, DEDD2, DEPDC5, DGKQ, DGLUCY, DHCR24,
DHDH, DHRS1, DIXDC1, DKK1, DLL1, DLL4, DLX6, DMXL2, DNAJC22, DOCK4, DOCK8, DOK5, DPP7, DVL2, DYRK1B, DYRK2, ECHDC1, EDC3, EEIG1, EGFL7, EHMT1, EI24, EIF4EBP2, ELMOD3, EMC1,
EMC9, EMP2, ENPP1, EPAS1, EPB41L4B, EPHA1, EPHB4, EPHX1, ERF, ERI2, ETNK2, ETNPPL, EXD1, EXOC4, EXPH5, F7, FAABTP, FABP1, FAHD1, FAM149A, FAM234B, FAM89A, FBXO3, FCHSD2, FES,
FGF1, FGFR3, FIGN, FIGNL2, FKBP4, FLOT2, FMO2, FMO4, FN3K, FN3KRP, FNIP2, FOXO1, FOXO4, FRMD8, FRRS1, FRS3, FYCO1, FZD4, GAB1, GABBR2, GALM, GANC, GARIN5A, GAS1, GATM,
GBA2, GCK, GCNT2, GDA, GFM2, GGACT, GGT6, GHRL, GIMAP1, GJB6, GLB1, GLDC, GLO1, GLRX, GLT1D1, GLTPD2, GLUD1, GLUL, GLYCTK, GM2A, GNG12, GNPDA1, GOLM1, GP1BA, GPAM,
GPC4, GPD1L, GPR146, GPR155, GPSM2, GPSM3, GREM2, GTSE1, GUSB, GYPC, GYS2, H6PD, HABP4, HACL1, HAL, HAO1, HAUS5, HCN4, HDC, HDHD3, HECTD3, HERC6, HES6, HEXIM1, HKDC1,
HLA-DQA1, HLCS, HLF, HMGCR, HMGN5, HNRNPL, HOMER2, HOOK2, HP, HPGD, HS1BP3, HSF2, HYCC2, HYKK, IDNK, IDO2, IFITM5, IGF1, IGFALS, IGSF8, IL13RA1, IL13RA2, IL15RA, IL18RAP, IL1R1,
IL6R, ILF2, IMPA1, IMPA2, INSIG1, INSR, IPMK, IQSEC1, IRF1, IRF2, IRF5, IRF7, IRF9, IRX1, ISM2, ISOC1, ITGB7, IZUMO4, JAML, JMJD8, JOSD2, KANK2, KBTBD4, KCNJ9, KCNK10,
KCNK5, KCP, KCTD21, KIAA0040, KIAA0232, KIF1C, KIFC2, KLF13, KLHL24, KLHL25, L3HYPDH, LACTB, LAMP1, LCN2, LDB1, LDLRAP1, LGALS4, LIF, LIFR, LIMA1, LIMS2, LINGO4, LIPG, LMBR1L, LMNTD2,
LMO7, LMX1A, LPAR6, LPGAT1, LPIN2, LRP1, LRP2BP, LRP4, LRRC19, LRRC3, LRRC46, LRRC56, LRTM1, LY6E, MAF, MAFB, MAN2A1, MAOB, MAP2K6, MAP3K13, MAP3K20, MAP4K1, MAPK3, MAPRE2, MARVELD1,
MASP2, MAST3, MBD1, MBOAT7, MC3R, MCC, MCCC1, MCOLN1, MESP2, METAP1D, MGAM, MGLL, MGMT, MGRN1, MIIP, MIMS2, MINAR1, MINDY4, MMD, MME, MMP15, MN1, MOCOS, MOV10, MPP4,
MRGPRE, MROH2A, MROH6, MROH9, MRPL34, MRTFB, MS4A5, MSH2, MSH3, MSMO1, MTCH1, MTFP1, MTHFD1, MTMR10, MTMR7, MTNR1A, MXI1, MYBL2, MYL12B, MYLK, MYORG, NAA60, NAB2, NACC2, NAGLU,
NCALD, NCAPD3, NDC1, NDRG3, NDST2, NECTIN1, NECTIN3, NELFCD, NFE2, NFIA, NFIB, NFIX, NFKBIA, NFKBIZ, NGEF, NKAPL, NLN, NLRP6, NMRK1, NNT, NOD1, NODAL, NOTUM, NPR2, NQO2,
NR1I3, NR2F2, NR3C2, NR6A1, NRG4, NRP1, NSUN7, NTN3, NUAK2, NWD2, NXPE2, OAF, OCIAD2, ODAD3, OGFRL1, OLFML1, OLIG1, OOEP, OPLAH, OPTN, OR51B4, OR51G1, OSTN, P2RY1, P2RY4,
PABPN1, PANK1, PAOX, PAQR7, PAQR9, PARP12, PARP14, PARP9, PARVA, PBX2, PC, PCK1, PCSK4, PCYOX1, PCYT2, PDE7B, PDE8A, PDILT, PDP2, PDPR, PDXK, PDZK1, PER3, PEX19, PEX5,
PGAP1, PGM2L1, PGPEP1, PHAF1, PHETA1, PHKA2, PIAS3, PIGK, PIK3C2B, PIP5K1C, PITPNC1, PJA1, PKIG, PLA1A, PLA2G15, PLBD2, PLCG1, PLD4, PLD6, PLEKHA7, PLEKHG3, PLEKHG5, PLEKHG6, PLK5, PLPP3,
PLS3, PNKD, PNMA2, PNP, POR, PPARGC1A, PPCDC, PPL, PPP1R16A, PPP1R1B, PPP1R3E, PPP6R2, PRDX5, PRLR, PRODH2, PROM1, PROS1, PROSER2, PROX2, PROZ, PRPS2, PRR16, PRSS50, PRSS8, PSAP,
PSD3, PSMA1, PSRC1, PTEN, PTGR3, PTH1R, PTK2B, PTK6, PTPRF, PWWP3A, R3HDM4, R3HDML, RAB17, RAB1B, RAB20, RAB27B, RAB3IP, RAB43, RAB4B, RABGAP1L, RAD23A, RAD9B, RALGPS2, RANBP6, RAPGEF4,
RASGEF1B, RASGRP2, RBPMS2, RETREG3, REV1, REXO5, RFNG, RGL2, RGL3, RHBDD2, RHOBTB1, RIGI, RIN2, RND2, RNF123, RNF135, RNF149, RNF152, RNF169, RNF186, RNF43, ROR1, RORC, RPA1, RPL10L,
RSU1, RTF1, RTKN, RUFY3, RUFY4, RUSC2, RWDD3, S1PR1, S1PR5, SAMD9L, SAP30L, SASH1, SASS6, SBK1, SCAMP1, SCARF1, SCNN1A, SDC4, SDR42E1, SDR9C7, SEC31B, SELENOI, SELPLG, SEPTIN4, SEPTIN9,
SERPINE2, SFTPD, SFXN5, SGPL1, SH2B3, SH2D4A, SH3BP2, SH3BP5, SH3GLB2, SHANK2, SHF, SHLD2, SHMT1, SIAE, SIGMAR1, SIRT4, SIRT7, SLC10A5, SLC12A7, SLC12A9, SLC15A4, SLC16A2, SLC17A2, SLC17A3, SLC22A23,
SLC22A5, SLC25A1, SLC25A23, SLC25A25, SLC25A45, SLC25A48, SLC29A1, SLC30A10, SLC35E2B, SLC35G1, SLC40A1, SLC44A1, SLC45A2, SLC46A3, SLC51B, SLC66A1, SLC67A2, SLC68A1, SLC8B1, SLCO2B1, SMARCD2, SMPD2, SNORC, SNRK, SOD2,
SORBS3, SOS1, SOX5, SP4, SPAG4, SPATA13, SPATA3, SPC25, SPG7, SPIB, SPNS2, SPRY4, SPTBN2, SRD5A1, SSH1, ST3GAL4, ST3GAL5, ST6GAL1, ST6GALNAC6, STAT5A, STAT6, STEAP3, STIM2, STK35, STX17,
STX2, STXBP6, SUCLG2, SUCNR1, SULF2, SUMF2, SUN2, SUSD4, SUSD6, SVBP, SVIP, SYCP1, SYDE2, TAP2, TAPBP, TAPT1, TBC1D13, TBC1D2B, TBC1D32, TCAIM, TCF19, TCF7L2, TCIRG1, TCN2, TECR,
TEF, TENT5A, TENT5C, TERT, TEX12, TFEB, TFF1, THRB, THRSP, THSD1, TIFA, TIMELESS, TK1, TLE2, TLE5, TLR3, TMEM102, TMEM106A, TMEM131L, TMEM135, TMEM143, TMEM14A, TMEM170B, TMEM176A, TMEM176B,
TMEM184A, TMEM25, TMEM250, TMEM266, TMEM278, TMEM51, TMEM53, TMEM63B, TMEM80, TMIE, TMTC4, TNFRSF14, TNFRSF1B, TNFSF10, TOMM40L, TPCN1, TPI1, TPP1, TPPP, TRADD, TRAF5, TRAK1, TRAM2, TREM2, TRH,
TRIM21, TRIM65, TSC1, TSC22D3, TSPAN14, TTC22, TTC38, TTC39B, TTC39C, TTC7A, TTLL10, TTLL13, TTLL8, TTR, TUT7, TXNDC15, UBA7, UBTD1, UEVLD, ULK1, UNC93B1, UPP2, UROC1, USP2, USP28,
USP44, UTS2, VAMP5, VEGFB, VEZT, VGLL4, VILL, VNN1, VPS41, VPS54, VWA8, VWCE, WBP1L, WBP2, WDCP, WDR54, WDR91, WEE1, WNT5B, XYLT2, ZBTB16, ZBTB24, ZBTB7A, ZC2HC1C, ZC3H12D,
ZCCHC24, ZCCHC8, ZDHHC4, ZFAND4, ZFYVE1, ZFYVE26, ZHX3, ZMYND8, ZNF385A, ZNF395, ZNF444, ZNF467, ZNF512B, ZNF579, ZNF629, ZNF692, ZNF707, ZNF750, ZNF768, ZNRF1, ZNRF2, ZRANB3, ZYG11A

Gene set: GSE76771_2_v_3_atf4_mouse
lsatf4 ko 6 hr 0.3% dmso l005 r1 001] strain c57bl/6 liver / mouse vs lsatf4 ko 6 hr 1 mg/kg tunicamycin l004 r1 001] strain c57bl/6 liver / mouse (RummaGEO, )
Study: GSE76771
Link: https://rummageo.com/term-search?q=GSE76771
